Gene set: GSPT1
Species: Homo sapiens
Database: Harmonizome dataset LINCS L1000 CMAP CRISPR Knockout Consensus Signatures
Description: G1 to S phase transition 1.  (NCBI Entrez Gene Database, 2935)
Link: https://ncbi.nlm.nih.gov/gene/2935
Set type: gene perturbation
Association: gene-gene associations by differential expression of gene A following perturbation of gene B
Measurement: gene expression by L1000 assay

Increased expression (250):
EIF1AY, RPS4Y1, KDM5D, CHAC1, CA2, MAP7, XPO7, LSM5, CXCL14, BMP4, DNAJA3, SRC, ADGRG6, AQP1, KBTBD11, EEF1A2, CRABP2, DDX3Y, ASS1, RGS5, RHOBTB3, CALCA, SLC30A1, EIF5A, TRIM22,
KRT14, FSTL1, SIRT3, OGT, CEBPB, DDX21, AMOTL2, CFD, PELI1, ASNS, TMEM176B, TNFAIP6, CEMIP, CASP2, SERPINB5, APLP2, PXDN, PSAT1, PDZK1IP1, HSPA1A, GARS1, CPE, ASCL1, BEX1, TNFRSF10B,
MXRA5, STC2, TTC39A, EPB41L3, CTSZ, PTPRE, TXLNA, MALL, H1-0, CD36, CYB5R2, CXCL12, OLFM1, COL3A1, CRYAB, KRAS, CD93, PABPC4, NDN, ACTB, USP9Y, GAL, KLK12, MKNK2, FRZB,
TFPI2, CALML3, PDZK1, WARS1, TSPYL5, NCOA3, KLK10, WDTC1, ZFAND5, RAPGEF5, ADM, NFE2L1, SLC47A1, RAPGEF2, ELANE, TADA2A, RASA4, CEACAM5, FABP4, CHGB, TCTA, FAXDC2, RIDA, ZCCHC8, KCNS3,
ATP1A2, RET, MSN, LY6E, CPB1, PHGDH, DNAJC12, NNMT, ASPA, MFAP3L, ENTPD4, RAP2A, SLC75A1, GLYAT, SLC17A3, INSR, RSAD2, AZU1, HOXD1, EFHD1, TMEM176A, CNOT7, CTSG, SLC18A1, TENT5A,
CREB3L2, PDGFD, IMPA2, PRTN3, ATP10B, FBLN2, G0S2, ADCY1, NTRK2, TTTY15, MAPRE2, CYBA, CYP26A1, CDKN1A, BGN, OLFML2A, SARAF, LRP2, CIT, CYP27B1, TMCC2, LRP8, GATAD2A, KLF2, IFITM1,
PHACTR2, KRT1, ADIRF, HSPA13, VCAM1, NFASC, STEAP3, CX3CR1, RBM26, TLE4, ANGPTL2, SIK1, CHFR, IFIT5, RIOK3, RFC5, MT1E, ZNF264, MXD1, HMBOX1, BHMT, HSD17B2, XPOT, FOXJ3, CHST15,
NFATC1, SLC7A5, MED13, MYO1B, RTN4, CKM, DYNC1LI2, KPNA6, SERPINB2, CRABP1, KRT23, ADCY9, CTH, IRX5, HELLS, PRDX2, BMP2, IFI6, IFIT3, MSL2, CST6, DNAJB14, NPY1R, RAP1GAP2, CYP2B6,
RNF11, HBD, CPS1, RCAN1, COL2A1, PCSK1, SGK1, SERPINB4, ANO1, KCTD9, CMAS, SPIN1, RABGGTB, BSDC1, RAB21, SUPV3L1, TFF3, NARS1, EREG, ISL1, RAB8A, HERPUD1, EFR3A, SIRPA, CYP26B1,
TBL1XR1, MYL2, SLC27A2, PPP2R3A, ALDH8A1, ARMCX1, RNF10, BRINP1, FGFR1, MYL1, MPO, ZNF160, OAT, IGFBP6, CRISPLD2, ECHDC3, AHSP, PPP4R3A, RNF128, IGF1R, HAL, MYH7B, TLK2, SLC39A14, KLK11

Decreased expression (249):
XIC SSBP2 MAGEA3 MECOM S100A9 MAGEA12 LTF FOXG1 SLPI STXBP6 IQGAP2 AKR1C3 ROBO1 CD320 BCHE GPM6A DRC9 CD59 MLF1 TFRC PALLD PLCB1 NDP ENO2 GPRC5A
UCHL1 ACP6 ATP6V1D TCIM CYBRD1 NRN1 RAMP1 SLC1A1 ITGAE TAGLN2 SMC1A NEDD9 CD9 PI4KA PEG10 FIS1 CSRP3 MEIS2 ADH5 PSMD3 F2R CHN1 FXYD3 TMC5 ANXA3
EFHC1 GRB7 SEMA3C TSPAN8 VSIG4 EFEMP1 COMMD10 UFD1 HP AGR2 ECI2 BCL2A1 MDK TNFSF10 DMD GPC3 PIR TPM4 SPON1 APMAP NQO1 MS4A6A IGFBP2 EFHC2 IGF2BP3
ELOVL2 CHI3L1 CSRP2 TRAF4 PDCD6 SDF2L1 F2RL1 MAGEA10 PRAME MUC16 SMYD2 TIMM22 KRT7 NHS CYP4B1 ARPC5 MRTFB PLOD2 CTSC FABP6 BAG2 C5AR1 PEPD HOPX STAT5B
SOBP PON2 CNR1 CAMK2N1 HILPDA CETN2 ABCG2 CLGN MRPL48 KCTD12 IFT88 FCGR2A ITPR1 CFI COMMD3 SERPINB6 SNAP29 CES1 HOXB6 MGAT4A SNRPB APOC2 EMP3 SLC12A2 DHRS2
ENC1 MMD AMDHD2 CYP1A1 COL7A1 PTTG1 MAL RIN2 CIB1 NXT1 PCNA CP MAGEA1 NCALD PLBD1 KYNU ACSF2 ZEB1 TCAF1 JPT2 PLEKHO1 HLA-DMB CMC2 CD14 MNAT1
CDC45 GPM6B PLA2G2A GLIPR1 RHOA C1QTNF3 FAM107A KRT18 MKNK1 LIMA1 MPPED2 COLEC12 TCEAL9 CAMP SKIC8 COMT FAM162A AKAP12 KMO PGAP3 LRBA C3 NPC2 MICA CD52
H2AC25 SETMAR EVI2A WLS CALD1 PLTP GSDME CD48 LYPD1 ATXN1 BCAT1 CCNB1 MOXD1 IDI1 TGM2 BCAP29 MAGEC2 AFP NCF4 TJP2 POLR2G TMEM231 S100P SPA17 GABRE
GSTA4 IFI16 ADAMTS1 PAICS PLS1 SLC5A6 SEC13 ACTL6A TUBA1A CCT4 ADK ACSL3 QRSL1 AQP4 POLR2H STEAP1 PDGFRA ADISSP TMSB15A TSPAN6 RHOC COG5 MMP7 SLC25A16 TNC
MACROH2A1 AUTS2 TNFRSF12A TKTL1 PEX2 ATG5 KLHL22 ASAP2 WFDC2 S100A8 FGGY ARL6IP5 RAB9A DMBT1 ARPC1B TRAPPC3 SFTPD PITPNM1 MRPL40 SSX1 FBN1 HOXB7 ELOVL5 CD86
